# GSK-650394

Organism: Homo sapiens
Source: Enrichr library LINCS L1000 Chem Pert Consensus Sigs
Set type: genes differentially expressed after treatment with a drug or compound
Resource: https://maayanlab.cloud/sigcom-lincs/#/Download

Up-regulated or higher (246):
PLAT WNT5A TPSAB1 YWHAB FANCA CHEK2 BSPRY USP1 SMC2 DARS2 MYBL2 OLFM1 ELP1 NVL PAN2 UCHL1 TNFRSF21 ATP1B3 PFAS AGAP1 TNFRSF17 CAMP CADPS2 JCHAIN MYBL1
TXNL4A SPTBN2 TIGAR MAF DCT NELL2 SSBP1 CTPS1 SRSF7 EPS8 ITM2A BUB1 OIP5 PA2G4 MAP2K6 ATP8A1 GSPT1 BASP1 HOXB7 GALNT12 ASRGL1 CIT ARHGDIB PRKAR2B SLC7A1
S100A8 MSL1 SPC25 MRPS16 AFG2B CD38 ASPH DEPTOR PNN BRCA1 DDX21 ERAP2 YWHAE ARHGEF2 DNAJC9 COL15A1 SERPINE2 OGFOD1 PLAU SGK1 KANK1 LEF1 WFDC2 MYB ACSL5
ICAM1 MCM10 COL1A2 CEACAM6 SRGN ITGAE OLFM4 UAP1 SPINK5 CXCL8 CNPY2 GOLT1B TARBP1 S100A9 ECPAS CEACAM1 STOM DEFA4 MECOM DGKZ SLC1A5 R3HDM1 SCD5 CNN1 C7
CPM GGH TFPI2 NOP56 NCAPD2 STC1 NRN1 CSF2RB TGFBR2 RAD51 POLE2 WNT4 ITGA4 RNF167 SATB2 HNRNPAB CHD7 CORO1A NEMP1 SEC61B SPAG5 MSX1 NR4A2 APPBP2 IFI16
PFKM PPP1R1A TYMS PSMB6 EXO1 FHL2 PBK RRS1 TOP2A CXCL1 ADAM19 CBR3 SUCO GATM DTL P2RX5 DPEP1 ACOT7 MAST3 CTSS RPIA KIF14 NPTX1 CAPN3 CRK
POU2AF1 MTHFD2 TCL1A CCL20 ROBO1 SLC7A5 SERINC5 TENT5C IGFBP5 FGF13 MMP12 TARP LDHB DDX11 AGR2 PMEL GDF15 PRG2 SRM ALB PAK6 ITGB7 EPB41L2 HSD11B2 CD74
SMTN DPP4 TBC1D4 MGP MGLL PIP4K2B CEACAM5 CS INA KIF15 PCCB MZB1 SLC43A1 FAM120A PDGFRA MPRIP FBP1 DNA2 CLC LCN2 CDC45 ATP1A1 CKAP2 PWWP3A PDE2A
CLTA PLBD1 FOSB OAZ1 APOD CXCL12 MKI67 BCL11A HNRNPH1 MYH11 SUSD4 EZH2 SCNN1B CASK TMEM243 TXN NCAPG LY96 FILIP1L PARM1 PRPF8 FKBP11 PLXNC1 ELANE TYRO3
PRIM1 CEP57 GOLGA8A EIF4EBP1 CENPU IPO13 GLRX2 PTCH1 CYP2E1 NDN DDN NID2 ATP5MC2 PRKCB FABP5 ATP8B1 MTHFD1 FOXF1 LYZ TOX3 ADGRF5

Down-regulated or lower (248):
COL11A1 APLP2 HPGD CAPG IL17RB HTATIP2 ARAP2 MLF1 SPON1 ARHGAP29 PROM1 CYB561 PLSCR1 IFIT1 ACAA1 DHCR7 NFAT5 BANK1 OLFML2B HLA-DMA FERMT2 SC5D MT3 AHNAK2 THEMIS2
MT1M POR MAGEA6 IRF9 NDFIP1 SUMO3 DSP PLEKHB1 CGRRF1 LRRC15 GSTT2 ADIRF TM4SF4 NUP85 MTCH1 KIT ACOX1 AHR SLC1A3 RBM47 FDPS P4HA2 S100A14 MAP7 FAM110B
GUCY1A1 HMGCS1 MKNK1 CDH1 NUPR1 SMPDL3A MYOF FARP1 LPIN1 CPE CTBS CD99 SAMD4A MTA1 S100A10 CHN1 CNPY3 SELENOP TRIM29 GABARAPL1 KRT18 NSDHL DDAH2 RP2 SLC2A5
ATP6V0E2 DTNA KLK5 CLU DPYSL3 CP FDFT1 INSIG1 TFPI RAMP1 MXRA5 SCD RIN2 DSC2 CLCN4 HMGCR DOCK4 NHERF1 VEGFA ID2 CDC25B HOPX ACOT9 GMFB ZFP36L2
PID1 PLPP3 GRB7 FBN2 CAST SYNM IDI1 FABP7 MFAP5 NNMT EFR3A CTSK FADS2 VAMP8 CHIC2 APPL2 FNDC3B MFAP2 CX3CR1 AQP4 MAFB RAB32 BBOX1 ETNPPL WWC1
VRK3 SCP2 SAT1 SEC14L2 TRAPPC3 CYP51A1 MEIS1 MSMO1 GFAP SPINT2 CETN2 PON2 OXTR WASL CHI3L2 LMBRD1 KAT6B DIO1 ITGB4 GLUL KRT19 AGT KRT8 IL18 PMP2
KRT7 PIP GSTZ1 NEBL ANOS1 SEC24B HILPDA SCG2 AKR7A2 FEZ1 SCRG1 RAC2 ADAM28 CXCL13 RETREG1 VGLL4 AKR1C3 CRYAB FTH1 PXDC1 SOX9 TXNDC9 HLA-DQB1 DHCR24 DNAJB2
TANK ASCL1 TIMM22 PPP1R3C AQP1 IFI6 LSS BACH1 ME1 APLNR UBR2 SQLE FOXN3 ITGB2 ABHD4 FGFR3 INHBB KRT14 PERP CIB1 UBE3B ANGPT1 CKB BAALC BAD
TNFSF10 GALNT3 MSMB ITGAV ABLIM1 DYNLT1 ACKR3 STAT3 DKK1 TIMP1 RIOK3 HTRA1 LYPLA1 LPP PDLIM4 CSF1R ADCY2 RAB13 ZNF226 FN1 MYBPC1 PHF20 LGALS1 PUDP SPINK2
PTX3 PFKP MMP10 SLC2A1 TUBA1A MACF1 NGRN MAGEA3 TXNIP IRS2 TNNT1 NAT1 BCL6 EFNA1 DOK5 CLIC3 CDC20 KCNJ16 PRKACB ISG15 GATA6 GPC1 PTN
